Set: CPC006 PC3 6H-menadione-10.0
Species: Homo sapiens
Database: Enrichr library LINCS L1000 Chem Pert
Set type: genes differentially expressed after treatment with a drug or compound
Resource: https://clue.io/

Up-regulated or higher (37):
BTN2A2, POLD4, ERBB3, AMDHD2, MAPRE3, CAPG, BMP1, KLHL26, SOX11, DNAI2, CCHCR1, WASHC3, TAF4, CLN3, SMNDC1, HSPH1, IL6ST, CHMP3, ENDOU, AFF1, CD81, EP300, SLC27A3, CASKIN2, GABRA6,
NOS3, BAG4, ATP5F1D, ABCA1, GAS2, ACAN, ARHGAP28, PTK2B, ATP2B1, IGHM, CACNA1I, MTERF3

Down-regulated or lower (31):
- AK2 (adenylate kinase 2)
- AKIRIN2-AS1
- ANK2 (ankyrin 2)
- APIP (APAF1 interacting protein)
- ASB1 (ankyrin repeat and SOCS box containing 1)
- ASIC2 (acid sensing ion channel subunit 2)
- ASMT (acetylserotonin O-methyltransferase)
- ATXN7L1 (ataxin 7 like 1)
- AURKA (aurora kinase A)
- BICD2 (BICD cargo adaptor 2)
- CACYBP (calcyclin binding protein)
- CAD (carbamoyl-phosphate synthetase 2, aspartate transcarbamylase, and dihydroorotase)
- CAMK2B (calcium/calmodulin dependent protein kinase II beta)
- CDC14B (cell division cycle 14B)
- CDC16 (cell division cycle 16)
- CDKL5 (cyclin dependent kinase like 5)
- CLN5 (CLN5 lysosomal BMP synthase)
- COCH (cochlin)
- DCTN5 (dynactin subunit 5)
- ENPP1 (ectonucleotide pyrophosphatase/phosphodiesterase 1)
- EPB41L2 (erythrocyte membrane protein band 4.1 like 2)
- FAIM (Fas apoptotic inhibitory molecule)
- GCAT (glycine C-acetyltransferase)
- HFE (homeostatic iron regulator)
- ITSN1 (intersectin 1)
- LSR (lipolysis stimulated lipoprotein receptor)
- MAPKAPK2 (MAPK activated protein kinase 2)
- MVB12B (multivesicular body subunit 12B)
- STAT5B (signal transducer and activator of transcription 5B)
- TEAD3 (TEA domain transcription factor 3)
- USP6NL (USP6 N-terminal like)
